# LJP006 HEPG2 24H-AS-605240-0.37

Organism: Homo sapiens
Source: Enrichr library LINCS L1000 Chem Pert
Set type: genes differentially expressed after treatment with a drug or compound
Resource: https://clue.io/

Up-regulated or higher (49):
SEMA5A C6orf62 HMGCS2 LYST S100A8 ACSL1 XIST LITAF DKFZP586I1420 S100P QKI HSD17B6 ERBB2 CYTH1 CPA3 BID PIK3IP1 H3-3B CSTA SERPINA1 C5 TMT1A HMOX1 CYFIP2 PDCD4
HBB ZFP36L2 IRS2 PSMB9 COBLL1 TM7SF2 PRKCA MAP7 ACAA1 CCN3 FGB SOD2 SH3BGRL DNAJC12 APOC1 AKR1C2 SESN1 AGT FADS1 QPCT CES1 YPEL5 QPRT TBX3

Down-regulated or lower (80):
- RGS4 (regulator of G protein signaling 4)
- SMYD2 (SET and MYND domain containing 2)
- CD200 (CD200 molecule)
- SEH1L (SEH1 like nucleoporin)
- ADM (adrenomedullin)
- SERPINE1 (serpin family E member 1)
- ANXA3 (annexin A3)
- EGR1 (early growth response 1)
- DUSP6 (dual specificity phosphatase 6)
- FOSL1 (FOS like 1, AP-1 transcription factor subunit)
- LAMB1 (laminin subunit beta 1)
- INPP1 (inositol polyphosphate-1-phosphatase)
- PDHX (pyruvate dehydrogenase complex component X)
- TYMS (thymidylate synthetase)
- KPNB1 (karyopherin subunit beta 1)
- MLLT11 (MLLT11 transcription factor 7 cofactor)
- F2RL1 (F2R like trypsin receptor 1)
- ATP2A2 (ATPase sarcoplasmic/endoplasmic reticulum Ca2+ transporting 2)
- MAFF (MAF bZIP transcription factor F)
- EPHA2 (EPH receptor A2)
- CCN2 (cellular communication network factor 2)
- PDP1 (pyruvate dehydrogenase phosphatase catalytic subunit 1)
- SPRY1 (sprouty RTK signaling antagonist 1)
- IGHM (immunoglobulin heavy constant mu)
- CD34 (CD34 molecule)
- IER3 (immediate early response 3)
- TM4SF1 (transmembrane 4 L six family member 1)
- MTERF3 (mitochondrial transcription termination factor 3)
- GLS (glutaminase)
- AKAP12 (A-kinase anchoring protein 12)
- BRD2 (bromodomain containing 2)
- C7 (complement C7)
- SPARCL1 (SPARC like 1)
- COL1A2 (collagen type I alpha 2 chain)
- MAPK13 (mitogen-activated protein kinase 13)
- PROM1 (prominin 1)
- NT5DC2 (5'-nucleotidase domain containing 2)
- TMEM70 (transmembrane protein 70)
- IGKV1-5 (immunoglobulin kappa variable 1-5)
- TUBB4B (tubulin beta 4B class IVb)
- TUBB6 (tubulin beta 6 class V)
- LGALS3 (galectin 3)
- KRT19 (keratin 19)
- ID1 (inhibitor of DNA binding 1)
- ICAM1 (intercellular adhesion molecule 1)
- FUT8 (fucosyltransferase 8)
- PTDSS1 (phosphatidylserine synthase 1)
- COL3A1 (collagen type III alpha 1 chain)
- STEAP1 (STEAP family member 1)
- CRISP3 (cysteine rich secretory protein 3)
- CEMIP (cell migration inducing hyaluronidase 1)
- HES1 (hes family bHLH transcription factor 1)
- GLRX (glutaredoxin)
- PHLDA1 (pleckstrin homology like domain family A member 1)
- SLC16A3 (solute carrier family 16 member 3)
- TSPAN4 (tetraspanin 4)
- FABP5 (fatty acid binding protein 5)
- THBS1 (thrombospondin 1)
- SLC2A3 (solute carrier family 2 member 3)
- DDX21 (DExD-box helicase 21)
- MGP (matrix Gla protein)
- HMGA2 (high mobility group AT-hook 2)
- DKK1 (dickkopf Wnt signaling pathway inhibitor 1)
- ANXA1 (annexin A1)
- PENK (proenkephalin)
- CEMIP2 (cell migration inducing hyaluronidase 2)
- ATP1B1 (ATPase Na+/K+ transporting subunit beta 1)
- FHL2 (four and a half LIM domains 2)
- HMGA1 (high mobility group AT-hook 1)
- EMP1 (epithelial membrane protein 1)
- F3 (coagulation factor III, tissue factor)
- YWHAB (tyrosine 3-monooxygenase/tryptophan 5-monooxygenase activation protein beta)
- JADE2 (jade family PHD finger 2)
- SPRY4 (sprouty RTK signaling antagonist 4)
- SRP72 (signal recognition particle 72)
- ALDH1A3 (aldehyde dehydrogenase 1 family member A3)
- ITGB5 (integrin subunit beta 5)
- ODC1 (ornithine decarboxylase 1)
- CCN1 (cellular communication network factor 1)
- PNP (purine nucleoside phosphorylase)
